Organism: Homo sapiens
Source: Harmonizome dataset LINCS L1000 CMAP Signatures of Differentially Expressed Genes for Small Molecules
Set type: small molecule perturbation
Association: gene-small molecule associations by differential expression of gene following small molecule perturbation
Measurement: gene expression by L1000 assay

Increased expression (111):
- 1060P11.3
- ABCA1 (ATP binding cassette subfamily A member 1)
- ACOX2 (acyl-CoA oxidase 2)
- ADA2 (adenosine deaminase 2)
- ADAMDEC1 (ADAM like decysin 1)
- ALOX15B (arachidonate 15-lipoxygenase type B)
- AMIGO2 (adhesion molecule with Ig like domain 2)
- ANOS1 (anosmin 1)
- AREG (amphiregulin)
- ARL4C (ARF like GTPase 4C)
- BEX4 (brain expressed X-linked 4)
- BMP4 (bone morphogenetic protein 4)
- BPHL (biphenyl hydrolase like)
- BTG2 (BTG anti-proliferation factor 2)
- CA1 (carbonic anhydrase 1)
- CADM1 (cell adhesion molecule 1)
- CD1E (CD1e molecule)
- CD44 (CD44 molecule (IN blood group))
- CD74 (CD74 molecule)
- CDC20 (cell division cycle 20)
- CDC50B (cell division cycle 50 P4-ATPase accessory subunit B)
- CEP57 (centrosomal protein 57)
- CHGB (chromogranin B)
- CHMP4A (charged multivesicular body protein 4A)
- CLEC10A (C-type lectin domain containing 10A)
- COL10A1 (collagen type X alpha 1 chain)
- COL11A1 (collagen type XI alpha 1 chain)
- COLEC12 (collectin subfamily member 12)
- CPE (carboxypeptidase E)
- CRABP1 (cellular retinoic acid binding protein 1)
- CST1 (cystatin SN)
- CTSH (cathepsin H)
- CXCL9 (C-X-C motif chemokine ligand 9)
- DDC (dopa decarboxylase)
- DENND1B (DENN domain containing 1B)
- DIO1 (iodothyronine deiodinase 1)
- DKK3 (dickkopf Wnt signaling pathway inhibitor 3)
- ECHDC3 (enoyl-CoA hydratase domain containing 3)
- EFHD1 (EF-hand domain family member D1)
- ENPP2 (ectonucleotide pyrophosphatase/phosphodiesterase 2)
- EPCAM (epithelial cell adhesion molecule)
- FBXL12 (F-box and leucine rich repeat protein 12)
- FBXO21 (F-box protein 21)
- FHOD3 (formin homology 2 domain containing 3)
- FRY (FRY microtubule binding protein)
- FST (follistatin)
- FZD7 (frizzled class receptor 7)
- GATA6 (GATA binding protein 6)
- GJA1 (gap junction protein alpha 1)
- GLUL (glutamate-ammonia ligase)
- GPNMB (glycoprotein nmb)
- GREM1 (gremlin 1, DAN family BMP antagonist)
- GSTA1 (glutathione S-transferase alpha 1)
- H2AZ2 (H2A.Z variant histone 2)
- HACD3 (3-hydroxyacyl-CoA dehydratase 3)
- HAPLN1 (hyaluronan and proteoglycan link protein 1)
- HERPUD1 (homocysteine inducible ER protein with ubiquitin like domain 1)
- HLA-DPA1 (major histocompatibility complex, class II, DP alpha 1)
- HLA-DQA1 (major histocompatibility complex, class II, DQ alpha 1)
- ID4 (inhibitor of DNA binding 4)
- IFNAR1 (interferon alpha and beta receptor subunit 1)
- IGFBP5 (insulin like growth factor binding protein 5)
- IGFBP7 (insulin like growth factor binding protein 7)
- IGSF3 (immunoglobulin superfamily member 3)
- INHBA (inhibin subunit beta A)
- IPO13 (importin 13)
- KCNJ15 (potassium inwardly rectifying channel subfamily J member 15)
- KCTD12 (potassium channel tetramerization domain containing 12)
- LRP2 (LDL receptor related protein 2)
- LYZ (lysozyme)
- MME (membrane metalloendopeptidase)
- MMP12 (matrix metallopeptidase 12)
- MMP9 (matrix metallopeptidase 9)
- MS4A3 (membrane spanning 4-domains A3)
- NEBL (nebulette)
- NEFL (neurofilament light chain)
- NID1 (nidogen 1)
- NRG1 (neuregulin 1)
- NTRK2 (neurotrophic receptor tyrosine kinase 2)
- ORC1 (origin recognition complex subunit 1)
- PAN2 (poly(A) specific ribonuclease subunit PAN2)
- PCP4 (Purkinje cell protein 4)
- PKP2 (plakophilin 2)
- PLA2G7 (phospholipase A2 group VII)
- PLCL1 (phospholipase C like 1 (inactive))
- PLN (phospholamban)
- POLR1C (RNA polymerase I and III subunit C)
- PPOX (protoporphyrinogen oxidase)
- PRUNE1 (prune exopolyphosphatase 1)
- RGCC (regulator of cell cycle)
- RGS5 (regulator of G protein signaling 5)
- RNF128 (ring finger protein 128)
- SEMA3C (semaphorin 3C)
- SERINC5 (serine incorporator 5)
- SERPINA1 (serpin family A member 1)
- SH3BGRL (SH3 domain binding glutamate rich protein like)
- SIRPA (signal regulatory protein alpha)
- SLC38A1 (solute carrier family 38 member 1)
- SLC5A3 (solute carrier family 5 member 3)
- SLC7A7 (solute carrier family 7 member 7)
- SORL1 (sortilin related receptor 1)
- SPARC (secreted protein acidic and cysteine rich)
- ST18 (ST18 C2H2C-type zinc finger transcription factor)
- STAB1 (stabilin 1)
- STON1 (stonin 1)
- SULF1 (sulfatase 1)
- VAMP1 (vesicle associated membrane protein 1)
- VEGFA (vascular endothelial growth factor A)
- VTCN1 (V-set domain containing T cell activation inhibitor 1)
- XIST (X inactive specific transcript)
- ZNF331 (zinc finger protein 331)

Decreased expression (74):
- ABHD2 (abhydrolase domain containing 2, acylglycerol lipase)
- ADGRG6 (adhesion G protein-coupled receptor G6)
- AKAP7 (A-kinase anchoring protein 7)
- ANKRD10 (ankyrin repeat domain 10)
- ANXA5 (annexin A5)
- ARPC4 (actin related protein 2/3 complex subunit 4)
- BATF3 (basic leucine zipper ATF-like transcription factor 3)
- BCAT1 (branched chain amino acid transaminase 1)
- BIN1 (bridging integrator 1)
- CAPNS1 (calpain small subunit 1)
- CAST (calpastatin)
- CD59 (CD59 molecule (CD59 blood group))
- CDC42 (cell division cycle 42)
- CDK2AP1 (cyclin dependent kinase 2 associated protein 1)
- CHL1 (cell adhesion molecule L1 like)
- CRISP3 (cysteine rich secretory protein 3)
- CSRP1 (cysteine and glycine rich protein 1)
- CTNNA1 (catenin alpha 1)
- CXCL8 (C-X-C motif chemokine ligand 8)
- DDX3Y (DEAD-box helicase 3 Y-linked)
- DNAJB1 (DnaJ heat shock protein family (Hsp40) member B1)
- DNAJB6 (DnaJ heat shock protein family (Hsp40) member B6)
- DUSP10 (dual specificity phosphatase 10)
- EIF1AY (eukaryotic translation initiation factor 1A Y-linked)
- EIF4A1 (eukaryotic translation initiation factor 4A1)
- EIF4G1 (eukaryotic translation initiation factor 4 gamma 1)
- EIF5A (eukaryotic translation initiation factor 5A)
- ENO1 (enolase 1)
- EPB41L2 (erythrocyte membrane protein band 4.1 like 2)
- F12 (coagulation factor XII)
- FABP5 (fatty acid binding protein 5)
- FKBP11 (FKBP prolyl isomerase 11)
- FOLR1 (folate receptor alpha)
- FSTL1 (follistatin like 1)
- GOLT1B (golgi transport 1B)
- HBB (hemoglobin subunit beta)
- HOXA10 (homeobox A10)
- IFITM2 (interferon induced transmembrane protein 2)
- IGKV4-1 (immunoglobulin kappa variable 4-1)
- KRT10 (keratin 10)
- LAPTM4B (lysosomal protein transmembrane 4 beta)
- LPCAT1 (lysophosphatidylcholine acyltransferase 1)
- MAMLD1 (mastermind like domain containing 1)
- MAP2K3 (mitogen-activated protein kinase kinase 3)
- MCOLN1 (mucolipin TRP cation channel 1)
- MGLL (monoglyceride lipase)
- MSX1 (msh homeobox 1)
- MYO6 (myosin VI)
- NAMPT (nicotinamide phosphoribosyltransferase)
- NUP210 (nucleoporin 210)
- PCDH9 (protocadherin 9)
- PI3 (peptidase inhibitor 3)
- PLA2G4A (phospholipase A2 group IVA)
- PLAC8 (placenta associated 8)
- PLBD1 (phospholipase B domain containing 1)
- PPP2R5E (protein phosphatase 2 regulatory subunit B'epsilon)
- R3HDM4 (R3H domain containing 4)
- RBM3 (RNA binding motif protein 3)
- RETREG3 (reticulophagy regulator family member 3)
- RPL27A (ribosomal protein L27a)
- RPL36 (ribosomal protein L36)
- RPS11 (ribosomal protein S11)
- RPS4Y1 (ribosomal protein S4 Y-linked 1)
- SLC12A2 (solute carrier family 12 member 2)
- SLC7A1 (solute carrier family 7 member 1)
- SLCO1B3 (solute carrier organic anion transporter family member 1B3)
- STK39 (serine/threonine kinase 39)
- TCN1 (transcobalamin 1)
- TGFBR3 (transforming growth factor beta receptor 3)
- TM4SF1 (transmembrane 4 L six family member 1)
- TRIP6 (thyroid hormone receptor interactor 6)
- TSPO (translocator protein)
- UGCG (UDP-glucose ceramide glucosyltransferase)
- YBX3 (Y-box binding protein 3)

Gene set: BRD-K69181860_arg-csc-91_RKO_6.0_h_10.0_um
